Organism: Homo sapiens
Source: Enrichr library RNAseq Automatic GEO Signatures Human
Set type: genes differentially expressed between conditions of a GEO RNA-seq study

Up-regulated or higher (250):
ABTB2, AC005943.2, AC010980.2, ACSL3, ADAMTS9, ADPRHL1, AGFG2, AKAP12, AL513122.2, AMMECR1, ANGPTL4, ANKRD1, ANKRD28, AP005901.1, ARC, ARL4A, ARL4D, ARRDC2, ASAP2, ATP1A1, B3GNT5, B4GALT1, BAG3, BAIAP2, BATF,
BCL2L1, BCL9L, BIN1, BIRC3, BNIP3P4, C6orf132, CAMK2N1, CASTOR1, CAVIN2, CDK5R1, CDKN1A, CDKN1C, CEBPB, CEBPD, CFLAR, CHIC2, CNKSR3, CPD, CPEB2, CRY2, CRYBG1, CSF3, CTB-50E14.5, CTDSPL, DAGLA,
DDIT4, DENND2B, DMBT1, DNAJB1, DNAJB4, DUSP1, EDN2, EDNRA, ELK1, ELK3, ELL2, ENDOD1, ERCC6, ERRFI1, ESYT2, EZR, F2RL3, FBXO28, FEM1C, FGD4, FKBP5, FLRT3, FLVCR2, FOXA2, FOXN2,
FOXO1, FOXO3, FOXQ1, GADD45B, GAREM1, GAS2L1, GCNT1, GPR87, HECA, HELZ2, IGFBP1, IL1R1, IRS2, ITGA5, ITGB4, ITPKA, ITPKC, JADE1, JDP2, JRK, KB-1269D1.8, KCMF1, KCTD3, KDF1, KIFBP,
KLF15, KLF3, KLF4, KLF5, KLF6, KLF7, KLF9, KLHL4, LBH, LCN10, LGI3, LIFR, LRRC8A, LY6K, MCL1, MKNK2, MMP25, MOB3A, MSANTD2, MSL1, MT1E, MT1JP, MT1X, MT2A, MTMR7,
MUL1, MYORG, NAGS, NEDD9, NFIL3, NFKBIA, NR1D2, NREP, NT5DC3, NUDT16, NUDT16L2P, NUDT4, OGFRL1, OSER1, OSGIN2, OSR2, PAG1, PANX1, PDK4, PDLIM1, PER1, PGF, PGM2L1, PHLDA2, PIGV,
PIM3, PITX2, PKDCC, PLAT, PLIN2, PMAIP1, PML, PMP22, PPARGC1A, PPP2CB, PRICKLE2, PTGS2, PTPN1, PTPRJ, PYGB, RAB20, RASL11B, RBM18, RDX, RERE, RESF1, RGS19, RHEBP2, RHOB, RHOU,
RIPK2, RNF144A, RNF175, RP11-381O7.3, RPRD1B, S1PR1, SEC14L1, SEC14L1P1, SEC14L2, SERPINA3, SERPINE1, SERPINF2, SERTAD3, SGK1, SGMS1, SH3BP4, SHROOM2, SHROOM3, SIRAL2, SIX2, SLC19A2, SLC20A1, SLC22A5, SLC26A2, SLC37A2,
SLC38A2, SLC43A3, SLC7A2, SMIM3, SNAI2, SNX33, SORT1, SP6, SPATA2L, SPOP, SPRY4, SPSB1, SRGN, ST3GAL1, ST3GAL6, STAB2, TBC1D10A, TBXA2R, TENT5B, TFCP2L1, TGS1, THBD, THRA, TLR2, TMEM164,
TMEM64, TNFAIP3, TOB2, TOP1, TP53BP2, TPRA1, TSC22D3, TTI1, TXNIP, UBALD2, UBC, VGF, WDR81, ZBTB7B, ZDHHC9, ZFAND5, ZFP36, ZFP36L1, ZFP36L2, ZMYND8, ZNF114, ZNF365, ZNF57, ZNF608, ZRANB1

Down-regulated or lower (250):
ABHD17C, AC009022.1, ADAMTS1, ADGRF1, ADO, AJUBA, ALS2, AMIGO2, ANKRD13C, AREG, ARHGAP23, ARL4C, ARRDC3, ARRDC4, ASB2, ATG16L1, B3GNT7, BACH1, BCL3, BCL7A, BDNF, BMP4, BTBD19, BTG1, C11orf68,
C2CD2L, CASZ1, CBX8, CCDC71L, CCDC85B, CCDC9B, CCL2, CCND1, CCNJL, CD274, CDC25A, CDC42EP2, CDKN1B, CDKN2AIP, CGAS, CH17-472G23.4, CHST15, CLCF1, CLDN1, CLDND1, CNST, COQ10B, CSF1, CSF2, CXCL16,
CXCL8, CXXC5, CYP1A1, CYP1B1, CYP24A1, DDIT4L, DLC1, DNAJB6, DUSP4, DUSP7, DUXAP9, E2F7, EAF1, EHD1, EIF1AD, EIF5A2, ELF4, ENC1, EPHA2, EREG, FAM110B, FAT3, FGF1, FGF5, FOSL1,
FOXC1, FRMD4B, FRMD6, FZD1, FZD2, FZD7, FZD8, G0S2, GBP1, GEM, GFOD1, GLIS2, GPR68, HAS2, HBEGF, HES1, HIC1, HLX, HMOX1, HRH1, ICAM1, IER2, IER3, IER5, IFFO2,
IL11, IL1B, IL6, IPMK, IRF1, IRF2BPL, IRGQ, IRS1, JUN, KCTD13, KCTD5, KRT17, KRTAP2-3, KTI12, LIF, LTB, MAFG, MAFK, MALT1, MAP2K3, MAP3K14, MARS2, MECOM, MFSD2A, MICB,
MIDEAS, MYEOV, NABP1, NET1, NFKB1, NFKB2, NFKBIE, NGF, NHLRC1, NKX3-1, NKX3-2, NOCT, NR2F2, NR4A2, NUAK1, OLFM2, OTUB2, OTUD1, PCDHGC4, PDE4B, PDE4DIP, PDP1, PHLDA1, PIM2, PLAUR,
PLCXD2, PLEKHF1, PLK2, PLK3, PNP, POC5, PPARGC1B, PPIF, PPP1R15A, PRAG1, PRDM8, PRICKLE1, PRMT2IP, PRMT6, PRSS22, PTX3, PXK, RAB30, RAB7B, RAP2B, RASD2, RASSF10, RASSF5, RCHY1, RELB,
REPIN1, RGMB, RGS4, RHOF, RIN1, RND1, RND3, RNF152, RNF168, RP11-465B22.3, RP11-673E1.3, RRS1, RTL10, SBNO2, SEMA7A, SERTAD2, SERTAD4, SH3RF1, SHH, SIX1, SIX4, SLC20A2, SLC25A25, SMAD7, SMURF1,
SMURF2, SNAPC1, SOX4, SOX9, SPDL1, SPHK1, SPOCD1, SPRED3, SQSTM1, STK17B, STX1A, STX6, STYK1, TAGLN3, TENT5C, TFAP2A, TFAP4, TGIF2, THAP6, TICAM1, TM4SF1, TMEM217, TNFAIP2, TNFRSF12A, TNFSF10,
TNFSF15, TNFSF9, TRAF1, TRAF3IP2, TRIM8, TSC22D1, UAP1, UPP1, VASN, VEGFA, VXN, WNT10A, YRDC, YTHDC1, ZBED11, ZBTB18, ZFP69B, ZMAT3, ZNF175, ZNF267, ZNF624, ZNF703, ZNF816-ZNF321P, ZSCAN9, ZSWIM4

Set: Ligand-Dependent Genomic Glucocorticoid Triple-Negative GSE56022 1
Study: GSE56022
